Organism: Homo sapiens
Source: CM4AI KOLF21J CRISPRi Gene Perturbation Atlas, Harmonizome

Up-regulated genes (238):
TMIGD2, IDS, CIMIP4, GOLGA8N, TSFM, PRR23A, NLRP14, TAL2, OR1L6, WFDC1, OR8A1, TXNDC8, GABRE, R3HDML, SIX3, PHGR1, CYP26B1, KIAA1549L, LEF1, AANAT, PNPLA6, FOXN1, CAPN9, VSIR, SPAM1,
RD3, ZNF436, LRRC46, SCGB1A1, CERKL, PATE4, TCF23, ANKRD49, DHRS7, GPR135, ZSCAN4, BRICD5, RAB3IP, CTSF, QRFP, NKX1-2, SOWAHA, SSTR3, ERGIC1, DYNAP, TMEM26, TLR1, TBX3, CXCL3, TLE6,
ZNF710, MYOZ2, HTRA4, OR10A3, HCRTR1, LITAF, SLC36A4, PRR29, EPCIP, TEX13B, CSF2RB, GBX2, CYP2J2, CA9, SLC18A2, OSTN, HMX2, GOLGA6L4, MS4A4A, AVP, AGR2, TNFRSF6B, DGKB, ALOX15B, LY6G5C,
DRC5, UPK1A, TMPPE, PPP2R5D, ZMYND12, SLC6A17, OSBP2, ANKRD65, SLC22A24, TF, IFNK, NOC4L, ZNRF1, MGMT, KCNJ1, CABP4, SZT2, REC114, RNASE6, MPL, DDX25, GAD2, CCN5, FOXA2, ALX1,
GALNTL5, PRSS41, CACNG3, GNA15, ZMAT1, LRRC53, TCF7L2, PPBP, ATG7, ISL1, SLC25A41, PKP1, ESRRA, RLN1, NIPA1, ESPN, S100A9, WNK4, FIBIN, SAA1, UBE2L5, LRRC61, ITGBL1, TBPL2, LY86,
RGPD6, GJD2, IRF5, GNLY, TENT5C, CRH, MAFB, FAM20C, CASP8AP2, HLA-DPA1, ACTL6B, HJV, DLX3, TARP, UNC79, DUS4L, CD8B2, NME5, GBP4, TDRD9, CTXND1, SLC35F5, CLRN2, CATSPER3, BCO1,
KAZALD1, DLL1, C1orf232, CHRM1, SERPINE1, FSCN2, TBC1D7-LOC100130357, ABCG5, SHCBP1L, RGS11, ABTB1, PRPH, ATOH8, TBC1D8B, KIF23, DYNC1LI1, MTCP1, LRRC74A, DCT, ITPKA, UQCRC1, GPR75, NOG, PC, MPIG6B,
SLC2A10, PATE2, DNAL4, RECK, NMUR2, SLC4A9, WNT2, DLX4, SMIM40, SLC9A3, CD93, C8orf74, MLC1, PCDHAC1, CLIP3, CATSPERQ, WAS, OLIG1, SHROOM2, FLOT1, KCNK3, CHRNA10, BAAT, FCRL3, LY6K,
NPIPB13, PSORS1C1, TM4SF1, ADCY4, IZUMO4, DCAF8, SLC41A2, ALLC, BEND2, IFT25, SCN2B, REXO2, VAX2, ADGRE3, FCN3, LY6S, H3C3, TEX19, IL20RA, HSD3B7, ACOT12, GSTT2B, SPMIP9, APOLTP, METTL14,
GLB1L, SNRPF, ROM1, HHATL, MAP3K7CL, SCN10A, ACKR2, FAM81B, ARL4A, FAM181B, HNF4A, OR10AG1, ASB10

Silenced gene: NRBP2
